Organism: Homo sapiens
Source: Harmonizome dataset Carcinogenome Chemical Perturbation Carcinogenicity Signatures
Set type: small molecule perturbation
Association: gene-small molecule perturbation associations by differential expression of gene following small molecule perturbation
Measurement: gene expression by L1000 assay

Increased expression (42):
ACAA1, MAMLD1, ANO1, PPP1R13B, WFS1, DHRS2, BACE2, OLFML2B, MCUR1, PXMP2, CASP7, CACNA2D3, HMGB3, KRT76, BLM, DROSHA, TYK2, PSMA4, GNA15, IPCEF1, TBX2, MRPL48, LAIR2, KLK12, YTHDF2,
UQCRC2, GPR183, MTMR2, KIN, SLC39A4, ATP5F1C, DCP2, PSMG2, VPS33B, CHRNA5, GBA3, MBIP, UQCRH, P2RY2, BTBD1, CLNS1A, CCL2

Decreased expression (62):
SLC5A6, GDF15, NPDC1, TCTA, TSPAN4, TARBP1, DNAJA3, TIMM17B, CHIC2, CD320, UFM1, S100A8, PSENEN, SLC7A5, MSMO1, SORBS3, CD81, RRP9, IFRD2, POLR2I, QTRT1, AZGP1, SCYL3, SLC35A1, PAM16,
CEBPB, PREB, LHFPL6, RRP7A, NDUFAF3, NAP1L4, ZNF76, CYB561D2, JMJD4, SIGMAR1, CDC37, SQSTM1, RGPD1, THTPA, TCF20, APBB1, TNFRSF12A, ARSA, ACOD1, BPHL, SPRED2, MAFF, TMEM80, CREB3L4, KDM5C,
PFN1, HPX, TBCC, YIPF6, KLHDC3, PPP1R15A, C1R, POLR2L, SPARCL1, DYNC1I1, KLF2, KXD1

Set: CRCGN017_MCF10A.WT.HP_24H:A05
DMSO perturbation at 24 h in MCF10A.WT.HP (Carcinogenome)
